Organism: Homo sapiens
Source: Enrichr library LINCS L1000 Chem Pert
Set type: genes differentially expressed after treatment with a drug or compound
Resource: https://clue.io/

Up-regulated or higher (10):
GRTP1, ALDH6A1, RNF34, PTK2B, IFNA2, ART3, HMBS, INVS, IFNGR1, NPY

Down-regulated or lower (14):
DPYD, APRT, JPT2, DDX28, P2RY14, NR2E3, HTR2C, HTR5A, RBCK1, ATP6V1D, BMP3, ITCH, CBFA2T2, IDH3A

Set: CPC003 PC3 6H-hydroquinidine-10.0
